Gene list: EHD2
Species: Homo sapiens
Database: Harmonizome dataset CM4AI KOLF21J CRISPRi Gene Perturbation Atlas
Description: EH-domain containing 2. This gene encodes a member of the EH domain-containing protein family. These proteins are characterized by a C-terminal EF-hand domain, a nucleotide-binding consensus site at the N terminus and a bipartite nuclear localization signal. The encoded protein interacts with the actin cytoskeleton through an N-terminal domain and also binds to an EH domain-binding protein through the C-terminal EH domain. This interaction appears to connect clathrin-dependent endocytosis to actin, suggesting that this gene product participates in the endocytic pathway. [provided by RefSeq, Jul 2008] (NCBI Entrez Gene Database, 30846)
Set type: gene perturbation
Association: gene-gene perturbation associations by differential expression of gene A following perturbation of gene B
Measurement: gene expression by RNA-seq

Increased expression (237):
FAM3D, ZNF503, DNASE1L2, GFRA3, SLC35G5, OR2B6, PNMA5, AZGP1, CYP4A11, PDE7B, FGD2, LRRD1, CD96, SCARA5, KLHL35, PIGR, TSSK4, XPNPEP2, HLF, FOLR1, SLC6A18, SOX6, MBD3L1, DMRTC1B, SIGLEC7,
THEMIS, SERTM1, FAM81B, PASD1, MS4A10, IL33, IL37, TRPM5, ASAH2, RNF39, MPP4, SPACA3, ARSF, CXCL1, NEUROG3, SPDYE11, S100A3, SPINK14, TAS2R13, PRDM12, GYS2, RHAG, CPED1, LRTM3, TBXT,
GBP6, ROPN1B, PROP1, AANAT, CAPN9, VN1R1, ACER1, DNAAF1, CATSPERZ, CFAP206, NFILZ, CPNE8-AS1, C8orf90, SPMIP3, ZNF593OS, H4C14, CALHM4, OR52P1, LHFPL7, GLYATL1B, PDC, MYPN, KCND3, MAL, VSX2,
CLEC3A, CHRD, NXPE2, C4orf17, VIT, CCDC17, ACTL8, SCN10A, SLC22A25, HSPB6, ARL14EPL, TINAG, SMCP, FRK, DDTL, ALG10B, CDKN2C, KLRF1, LYLDT1, LIPJ, ZC3H12D, EHF, CRYBB2, ANKRD61, ANKRD63,
CTRB1, CYP2A6, C2orf66, NMRAL1, CCNI2, CLDN34, CAPSL, EFCC1, NIM1K, SOWAHA, RBMXL3, ALDH3A1, MOBP, RGSL1, SLC6A20, ITGB3, ISL2, DEFA6, C7orf33, KLK15, UTS2R, ANKRD55, PTPN22, CTXN3, CAGE1,
EMP1, KAZALD1, CTSS, GOLGA6B, NLRP14, KCNF1, TREH, NPBWR1, COX6A2, APOH, UNC119B, PRSS55, TMEM255A, TECRL, FUT5, CALML6, IER5L, MC5R, CNR2, DNAJC22, PLA2G2C, MAPK11, EVI2A, SLITRK1, DBX2,
ADAM12, WDFY4, PATE3, APOL3, AMER2, GCGR, TSPAN19, MGP, TBPL2, SLA, EIF4E1B, PRND, ACE, SPDYE2, RBM12, DEDD, CHCT1, RAP1GDS1, SULF2, ZC3HAV1L, OSTN, HRC, ACTN3, C4orf46, MTMR4,
MED26, JAM2, GPHN, ANKS6, PUM1, TMEM45B, DOC2B, ERAS, UTP25, DLL3, VCX, SECISBP2L, RPL27A, GPR87, PIP5K1C, RNF170, ZDHHC18, SMYD4, RTL8B, WDR44, MSL2, NOX3, OR2A14, IRX4, UBA5,
SLC2A7, BZW1, ARMCX1, CPLX2, UHRF1, PRKCA, ZNF280B, NXNL1, CRIP1, CHD5, DNAH1, ZNF292, NUTM1, PLAC8, CLEC4A, DDX43, UMPS, PIK3R3, SLC51A, RAB11B, PLCXD1, VIM, TNFRSF12A, USP40, ACAD10,
CCDC152, TMEM219, RTCB, YEATS2, SULT1A2, UBE2J2, KEL, RAD54L, KDM5C, SPG21, H4C6, IRAG1

Decreased expression (111):
TMEM267, MFAP4, MGMT, ACOT12, JCHAIN, HLA-DPA1, ETV2, KCNMB1, RAMP3, LEP, GALNT9, IL17D, GABRG1, PDGFD, SLC51B, C8orf48, DDIT4L, VSIR, CYP2C8, WDR64, ASB9, WNT16, ZAR1L, PABPC1L2A, S100B,
PLCB2, TLR7, POLR2A, NXPE1, NDRG1, CD1D, PLGLB1, FLRT3, DXO, GPR68, ARHGAP40, NPFFR1, CDH10, XK, CRYBB3, ASPNAT, ZNF284, OR4D1, KBTBD11, MPZL2, CCK, MYL12A, HCLS1, LANCL2, ZNF20,
PPP3R1, REPIN1, WDCP, RNF114, TTC14, ZNF141, NUDT13, RFK, ANKRD31, C5orf47, H2BC17, TARS2, EPB41, CTSO, CCDC82, AGRN, RBM38, ERCC5, SYT3, CEP128, IL1RAP, ARFGEF2, ETV1, COQ3, CRABP1,
LAMA3, OPN1SW, OBI1, MIMS2, UBL7, PRPSAP1, CNOT3, ALOX12B, PDE7A, PSTPIP2, PCDHB5, NBPF20, RBAK, DUSP12, PSMB10, SEPTIN9, RAPGEF5, APLN, SMPD2, SLC6A15, DENND2B, COX17, PRR19, PDE6G, LRRC26,
NPIPB15, SPNS2, NPAS3, PDCL2, LECT2, FXN, PDE4A, MOB4, CTDNEP1, ERCC8, ALG14
